ACTN4
Homo sapiens, Harmonizome dataset LINCS L1000 CMAP CRISPR Knockout Consensus Signatures

actinin, alpha 4. Alpha actinins belong to the spectrin gene superfamily which represents a diverse group of cytoskeletal proteins, including the alpha and beta spectrins and dystrophins. Alpha actinin is an actin-binding protein with multiple roles in different cell types. In nonmuscle cells, the cytoskeletal isoform is found along microfilament bundles and adherens-type junctions, where it is involved in binding actin to the membrane. In contrast, skeletal, cardiac, and smooth muscle isoforms are localized to the Z-disc and analogous dense bodies, where they help anchor the myofibrillar actin filaments. This gene encodes a nonmuscle, alpha actinin isoform which is concentrated in the cytoplasm, and thought to be involved in metastatic processes. Mutations in this gene have been associated with focal and segmental glomerulosclerosis. [provided by RefSeq, Jul 2008] (NCBI Entrez Gene Database, 81)

Link: https://ncbi.nlm.nih.gov/gene/81
Set type: gene perturbation
Association: gene-gene associations by differential expression of gene A following perturbation of gene B
Measurement: gene expression by L1000 assay

Increased expression (250):
S100P, ANXA3, LSM5, IFI27, CXCL8, AREG, FABP4, HSPA1A, CXCL1, CDKN1A, CXCL2, RBM34, TAGLN, CCN2, CHAC1, TM4SF1, RGCC, C1QB, TNFAIP3, NNMT, CRYAB, ANXA1, MT1X, IL32, TNNC1,
ASNS, STC2, INHBA, ABLIM1, AKAP12, FABP5, MAP7, KLF10, KCNJ16, MMP3, LXN, SIK1, EEF1A2, CCNA2, ACTA2, BMP2, POSTN, KRT14, ALCAM, CXCL5, JAK1, ISG20, TCN1, HBEGF, ID3,
MYO1C, PHLDA1, PLK2, MARCKS, S100A11, MAP1LC3B, MPO, PTHLH, DKK1, SLC2A5, NRCAM, MYO1B, MXRA7, BIK, MNAT1, HTATIP2, CLIC5, GRK5, TTN, RTN2, EGR1, AURKB, LAMC2, KRT7, VWF,
PLSCR1, CFD, PALLD, ELANE, MT1HL1, SPRR3, KBTBD11, KLK10, PLAU, CDV3, ACTA1, SNAPC1, UPP1, STXBP2, SLC18A1, TPM4, EGR2, KLF6, CHEK1, SGK1, ZNF706, SLC31A2, MT2A, KRT19, ISG15,
CTSZ, PFDN4, RGS4, CKM, ARID4A, KLHL41, SIRPA, ATF3, MMP10, LY96, MMP1, SDCBP, TMEM100, HOMER1, PDE4B, SMC1A, KRT18, SS18, FABP7, STAT1, RHOF, SLC7A5, MCL1, GOLGA8A, CAV2,
SH3YL1, MID1IP1, LRRN3, CHD7, NFKBIA, OSBPL1A, MYL2, TSPO, TAX1BP3, CSRP3, PITX3, MYBPC1, MT1H, IRX5, ELF1, RHOBTB1, IL6, TPM2, YTHDF1, IER5, GALC, MEX3C, GATA6, BGN, MT1F,
MS4A3, RRAGD, PROM1, CEBPB, SERPINB1, CALB1, TGFBR2, TNNT1, FAM107A, KRT23, CLC, C1QA, WIPI1, ZBTB16, CEACAM6, PCTP, SLC7A11, CXCL6, WWC1, MFAP3L, FBXO11, MGLL, UBE2L6, SELE, FADD,
HECA, SLC25A32, TRIB3, CEBPG, YWHAH, PLAUR, NDFIP1, MT1M, EREG, FBLN5, PTGER4, NEBL, ATP6V1C1, ZC3H12A, CLEC11A, TNNI1, TMCC1, CDH5, RIPK2, TGFA, HSPD1, ARPC1B, TPM3, IL33R, TMEM204,
GRAMD2B, MYL1, SGPP1, MYH2, SLC38A1, REEP5, CLCN4, PDE4DIP, AZIN1, DSG3, LGALS3BP, TFRC, PTBP3, STATH, DMTF1, NBN, S100A10, GPR137B, MYOZ2, TRIM29, COX6C, PPFIA1, NT5C2, ATP6V1G1, AMOTL2,
RBMS1, WARS1, PPP1R16B, POU4F1, KPNA4, NR4A2, TRIM22, ZBED2, SERPINB2, RPS6KA2, IFNGR1, KLF4, MFAP5, SULF1, MSLN, GALNT14, AZU1, EIF5, SERPINB5, DACT1, MYB, ID1, SMPX, LAMA3, GALNT6

Decreased expression (249):
DNAJA3, NVL, DEGS1, BPHL, CNPY3, EPS8, LDOC1, SELENOP, COLEC12, IGFBP5, TPSAB1, TM7SF2, ACP3, CTSH, TMEM158, TMSB15A, TMT1A, KDM5D, TNC, FASN, PCP4, BCHE, SELENBP1, SFTPA2, GCLC,
TOX3, CP, HOMER2, ENO2, DCT, IPO13, AKR1C1, LSP1, SDC2, ELOVL5, SSBP2, TGFBR3, P4HB, XPO7, EIF1AY, COL4A5, ECI2, EPHX2, SH3BGRL, PECR, LMO3, DCXR, ITGA7, SFTPC, GANAB,
RAPSN, RTN1, SCD5, ARFIP1, LAMA4, ATP2B4, CCR2, ALDH1A2, NHS, COL18A1, OGFOD3, CYB5A, HERPUD1, GLO1, ADCY1, FAM13A, NRGN, PDZRN3, FGL2, AKR7A2, TGFBI, ALDH3A2, APOBEC3G, LEF1, TWIST1,
HLA-DOB, RFNG, DDR2, IKZF1, EPHB2, IDO1, JCHAIN, FLOT1, IMPA2, NANOG, CHST2, LSR, SERPINA5, AKR1C2, FCGR2B, PPL, CHN1, FBXO28, NUDT11, MLPH, SMARCA1, NARF, PTCH1, AMT, KLHDC3,
GATA2, SERPIND1, CRLF1, CFI, SERPINF1, FGFR3, SINHCAF, CPM, C4BPA, SFTPB, KRT2, AOC3, CCL19, COBLL1, GLYR1, RXRA, ACOX2, DPM3, ABHD17A, VKORC1, MYCL, TOP1, APMAP, EXPH5, MEA1,
DIRAS3, HMG20B, PTMS, PMEL, PGRMC2, ACSM3, RCAN2, MMUT, IDH2, HLA-DQA1, MEIS2, APLP2, CHKB, LYN, CST3, CD300A, PRKAR2B, ZFP36L1, UBL3, SPINK5, ERBB3, PCCA, C1orf115, MAOA, DPP4,
PER3, MOXD1, C2, CD1C, CXCL14, GUCY1A1, CREBL2, AKR1B1, LGR5, EDRF1, CAMK1, AGPAT1, FGR, LY86, EPAS1, SERPINA1, TBC1D9, AHSG, ST6GAL1, HNRNPL, BCL7C, TMC5, SLC2A4RG, PRAME, SLC29A1,
EIF2AK2, CAPZB, RNF5, ESR1, ENPP2, HPGD, PYGB, CES1, NRN1, CSAD, CD86, ITIH2, AMBP, WFDC2, ERGIC2, KANK2, HABP2, PFKL, HOXA10, CLGN, FCER1A, SPRED2, OAZ2, SC5D, TRIB2,
CRYM, CNTNAP2, HILPDA, PCBP2, PRR11, COL1A2, GNMT, EIF3L, IRF8, HSD17B4, RAB40B, PON3, GNAO1, TFPI, CPVL, GJA1, GMPR, H2AX, ECI1, OTUB1, SDF4, DHFR, DMBT1, ICMT, EMP3,
WLS, MAGT1, DDOST, IL2RB, PDPK1, LAMP5, OVGP1, RIPK4, KDM5A, HLA-DMB, KCNN2, RMND5B, FOLH1B, SHROOM2, MECOM, GLDC, KCNMB1, EML3, ZNF76, PLA2G7, SLC16A7, PDK1, CDKN2C, CPED1
